GPR137 knockdown 96h A549
Homo sapiens, Enrichr library L1000 Kinase and GPCR Perturbations

Set type: genes differentially expressed after knockdown, knockout, mutation or overexpression of the named gene
Resource: https://clue.io/

Up-regulated or higher (300):
NRIP2, ADORA1, RAB40A, MOS, CRB1, SYN3, ANGPT4, KLK15, ATP1B4, UCP3, MUSK, LILRP2, SLC2A8, CEACAM3, TIAM1, UTF1, SCIN, POU3F3, PAPOLB, CHRNA4, OPRD1, PRDM16, USP2, GMFG, TIMP1,
DLG1, SAA3P, AVP, AKAP5, CLDN9, ADRA1D, RPS15, CINP, IL9R, NPPB, PKNOX2, SPAG11A, WSCD2, DRD2, PDX1, GCK, TSSK1B, MAG, RAP1GAP, ODF1, CFAP46, PSG7, IL21, FNDC8, CPNE6,
PAX2, ATP5PO, PITX3, CDKN2A, PRO2964, BMP8B, PDPK1, TSPAN9, TFDP3, GPR15, GJA5, RGS14, CRYBB3, GPR32, AVPR2, KCNG1, RCVRN, CSDC2, TMEM143, CATSPERZ, POU5F1P3, TREX2, H3C8, KISS1, RALA,
CDK13, ASIC3, CALM2, TAF7L, KANK3, HOXD12, H2AC4, REV1, ARMC9, LOC100294145, GRK1, CROCC, EXD3, PRKCG, P2RX6, HEYL, KIF26B, KPLCE, MIP, OTOF, NDUFA2, CYLC2, ADRA1A, MCF2, GRIP1,
ZSCAN2, FNDC11, PRM1, INSL6, MYH13, PRRG3, MROH9, GSTT4, CACNG5, SLC26A1, KIF25-AS1, PIN1P1, HES2, SCN2B, C22orf31, EXTL3, AVPR1A, RPL3L, LOC145678, SLC52A1, TBX5, NPAP1, PAIP2B, C13ORF41, LOC100131532,
VWA7, DDX4, HRH2, BAIAP2, ASIP, OR2S2, NDST1, GRID2, ADAM3A, SMAD9, PGK2, CCIN, ASMTL-AS1, NMRK2, HES1, PACC1, TNP2, ETV3, SLC28A1, ADAMTS13, CLDN11, AFF3, RYR2, HTR6, SGCD,
ZHX3, ITGA9, TBX4, NT5M, GDF11, ZCWPW1, SOX14, PRKAA1, SHANK1, NPY4R, DGKQ, KCNIP2, INSRR, C19orf73, PDHA2, HCRTR1, IL36R, IL36A, GBX2, FAM182B, CCDC134, HABP4, MYOZ3, ZNF467, GLRA1,
PGAM2, GIPR, CEMP1, NOVA2, GUCY2F, PCSK6, OR6A2, CRX, HOXD10, TK2, HIGD1B, DOCK9, NMT1, NR2F6, WAPL, DKFZP434A062, OXCT2, TULP2, MTNAP1, OPN1SW, THAP3, SMAD6, CCL24, LINC01558, ANKRD7,
OXCT1, GSG1, RAD51B, CRHR2, KSR1, OR2H2, FGF22, HNF1A, HOXB8, PRPF31, TULP1, GPR4, VENTX, GPR75, GUCY2D, PSG1, N4BP2L2-IT2, CHRNE, H2AC18, CREBBP, BMP2K, ETV2, TAS2R4, CCT8L2, HOXD9,
LOC79999, ESRRB, RPS27, GNL3LP1, KLHL35, MAP7D3, DNAAF8, AGFG1, BMP10, MKRN3, CATSPERG, TMPRSS15, GAPDHS, DSTYK, SLC1A6, MED18, FZD8, PPARA, SEMA3F, CDADC1, GHSR, NFYC, CENPO, SLC25A42, PACS1,
TBX1, TECTA, KRT35, H2BC14, PCDHGA9, SSX5, CEBPB, SSTR3, PRDM5, MGAT3, GRM4, ARL15, STK3, KLK14, SP3P, CDKN2A-AS1, TBC1D29P, RS1, LDHC, NUDT7, DRD3, HTR7, MBL1P, LAMB4, PRY,
LOC100129250, FGF23, CDKL5, ZNRF4, HYAL3, ARRB1, ADRB1, FOXH1, IGF2-AS, CRHR1, RGR, H4C7, FGF8, UBTD1, ERBB3, TEX13A, MBD2, MIR622, GUCA1A, RBMXL2, H4C1, AKAP4, RNF17, PPIL6, YY2

Down-regulated or lower (300):
ABCA11P, ABCD4, ABCG4, ABI2, ACAD10, ACVR1B, ADAM5, ADGRV1, ALK, ANAPC13, APC, APOM, APPBP2, ARFGEF2, ARID5A, ARK2N, ASCL3, ASIC1, ATF7IP, ATP6V0A2, ATXN2L, BBS7, BCO1, BLTP3B, BMP3,
BTF3, BTN1A1, BTN2A2, BTN2A3P, C1orf159, C1QBP, CAB39L, CABP5, CBX8, CCDC85C, CCDC9, CD37, CDK3, CDT1, CEP135, CFAP70, CHMP1A, CIITA, CIZ1, CLBA1, COLGALT2, CPLANE1, CR1, CRYGC, CSNK1G1,
CT55, CTAGE1, CUL7, CYP2F1, CYP2R1, DCAF17, DDI2, DDX19A, DENND4B, DGKE, DGKG, DHX34, DLC1, DLGAP1, DLGAP2, DNAJC16, EFCAB6, EHMT2, ELK4, ENTPD7, EPOR, FAM76A, FBXO41, FKBP15, FKRP,
FLJ11710, FOSL2, FOXL1, FRK, FZR1, G6PD, GABRG3, GAPDH, GGA1, GLP1R, GNAT2, GOLGA1, GPR162, GPR50, GRIK5, GRK2, GSN-AS1, GTF2F1, H2BC13, HCG4, HEXA-AS1, HHLA2, HIVEP1, HLA-DRB4, HS3ST3B1,
HSP90AB1, HSPA8, HSPB1, HTR1D, IAPP, IFNA10, IFNA16, IFNA6, IKBKB, IL22, IMPG2, INO80B, INVS, IQCK, IRS4, ISG20L2, JRKL, KALRN, KAT8, KCNA4, KCNC2, KCNV1, KDM4C, KIAA1549L, KIF5A,
KLHL18, KRT38, LFNG, LILRA6, LINC00474, LINC01565, LMF2, LOC100130741, LOC100131298, LOC100272228, LOC51145, LOC730227, LRRC37BP1, LZTR1, MAGEA8, MAST1, MAZ, MBTPS1, MED15, MEF2D, MIA2, MINDY2, MIR9-1HG, MOCS3, MOGAT2,
MRPS18C, MTMR8, MTNR1B, MYBBP1A, NDST2, NEUROD6, NFKB2, NOCT, NONO, NOS2, NOX5, NPHP1, OGFOD2, OGFR, OPRM1, OR12D2, OR1F1, OR2B2, OR2B6, OSGIN2, PAFAH1B2, PARP3, PCDHB1, PEX16, PHF24,
PIGL, PLCB2, PML, PMS2P2, POFUT2, PPP2R5D, PPP4R2, PREX2, PRO2012, PTENP1, PUF60, QTRT2, RAB40C, RABEP2, RARS2, RELA, RFX3, RGS6, RHBDD3, RIPK2, RNF170, RNF185, RNF2, RNF208, RNF40,
RNFT1, ROCK2, RPH3A, RPL13A, RPL21, RPL3, RPL30, RPL7, RPL7A, RPLP0, RPS12, RPS13, RPS14, RPS29, RPS4X, RPS4Y1, RPS6, RRAGB, RREB1, RTL10, RUNX1, SBNO1, SCAND2P, SCLY, SCRN3,
SEC22A, SETD5, SGSH, SH2D3C, SIRPB1, SIRT6, SLC15A1, SLC22A14, SLC24A1, SLC25A30, SLC35F5, SLC49A3, SLC66A3, SLC9A3, SLIT1, SMIM14, SMIM2, SMPD3, SNTB2, STAT2, STMN3, SULT1A2, SUV39H2, TAAR3P, TAF1C,
TAOK2, TAS2R7, TAS2R8, TBC1D10B, TBKBP1, TBR1, TFG, TFIP11, TMF1, TNFRSF21, TNPO2, TOP3B, TRAF6, TRAV8-3, TRIM48, TRIP11, TRMT2A, TRMT44, TRMT61A, TTLL3, TUBB6, TUSC2, UGDH, ULBP1, URB1,
USP49, VDAC1, VPS13D, WDR73, WNT8B, XYLB, YIPF4, ZBTB44, ZCCHC4, ZFP64, ZIC4, ZKSCAN7, ZNF134, ZNF235, ZNF266, ZNF280A, ZNF280B, ZNF286A, ZNF324, ZNF391, ZNF507, ZNF556, ZNF696, ZNF764, ZSCAN12
